Set: 17beta-estradiol_mouse_bone marrow (BM) c-kit+ stem cells (SCs)_GDS3816_ligand:28
Species: Mus musculus
Database: Enrichr library Ligand Perturbations from GEO
Study: GDS3816
Set type: genes differentially expressed after treatment with a ligand
Resource: http://www.ncbi.nlm.nih.gov/geo/

Up-regulated or higher (388):
1200015M12Rik, 1200016E24RIK, 2010109K09Rik, 2210406H18Rik, 2610024D14Rik, 2610027H17Rik, C9orf72, 3930401B19Rik, 5230400M03Rik, 5430434G16Rik, 5730458M16Rik, 5830411K21RIK, 5930433N17Rik, 6030451C04Rik, Depp1, 9030607L20Rik, A1cf, 9130221J17Rik, 9630019E01Rik, 9930017N22Rik, A130040M12Rik, A130071D04Rik, A130086G11Rik, A230061C15Rik, A630072M18Rik,
A630081D01Rik, AA407175, Abhd17c, Acod1, Acp5, Adgre4, Adm, Adora2b, AI314760, AI429363, AI845619, Ankrd33b, Arap1, Arg2, Arhgef3, Arid5a, Arl5b, Arrdc2, As3mt, AU020147, AW011738, AW112010, AW555355, B230214O09Rik, B330016D10Rik,
B830007D08Rik, BC028789, Bcl2a1d, Bcl2l11, Bcl3, Bgn, Birc3, Blnk, Bmp2, Btg1, Btg2, C030046G05, C1qa, C2, C3, Birc2, C78513, C78516, Calhm6, Casp4, Cav1, Ccdc122, Ccl3, Ccl4, Ccl5,
Ccn2, Ccnl1, Ccrl2, Cd14, Cd274, Cd38, Cd40, Cd55, Cd69, Cd74, Cd83, Cdc42ep2, Cdc42ep4, Cebpb, Cflar, Clec4e, Clk1, Coq10b, Cpa3, Csf2, Csrnp1, Ctsc, Cxcl1, Cxcl10, Cxcl12,
Cxcl3, Cxcl9, Cxcr4, D15Wsu126e, D230040A04Rik, Ddhd1, Ddit4, Diaph3, Dkk3, Dpep3, Dusp2, Dusp4, Dusp5, Dyrk2, E030024N20Rik, E230013L22Rik, E430024C06RIK, Egr1, Egr2, Ehd1, Erbin, Ets2, F10, F7, Fam20c,
Fat1, Fermt2, Fgr, Flrt3, Fosb, Foxa1, Foxn2, Fpr1, Fpr2, Fstl1, Fus, Gadd45a, Gadd45b, Gbp10, Gbp2, Gbp3, Gbp6, Gbp7, Gch1, Gdf15, Gem, Ggct, Gm10791, Tasl2, Gm8221,
Gm8801, Gpr18, Gpr68, Gpr84, Gpr85, Gpx8, Gramd1a, Gsap, Gvin1, H19, H2-Aa, H2-Eb1, H2-L, H2-Q7, Haus7, Hcar2, Heg1, Helz2, Hilpda, Hk2, Hp, Hpn, Hspa1a, Hspa1b, Htra1,
Icam1, Id3, Ier2, Ier3, Ifi205, Ifi27l2a, Ifih1, Ifit1, Ifit2, Ifit3, Ifitm1, Ifitm2, Ifnb1, Ifrd1, Igf1os, Igsf6, Ikbke, Il10, Il12b, Il17ra, Il1a, Il1b, Il1rn, Il23a, Il6,
Insig1, Iqsec3, Irak2, Irf1, Irf7, Irs2, Isg15, Itgb7, Jag1, Jdp2, Junb, Kdm6b, Klf7, Klrd1, Lcn2, Lgals3bp, LOC75771, Lrif1, Ly6a, Ly9, Maff, Malt1, Mansc1, Map2k3os, Map3k8,
Mapkapk2, Marcksl1, Marco, Mefv, Mgp, Mir22hg, Mmp13, Mmp14, Ifi211, Ms4a4d, Mthfs, Mtmr14, Mxd1, Myl9, Mylip, Nck1, Nfe2l1, Nfil3, Nfkbid, Nfkbie, Nfkbiz, Nlrp3, Noct, Nod1, Nr4a1,
Nsfl1c, Nuak2, Il4i1b, Nupr1, Nxpe4, Oasl1, Oasl2, Ogfr, Ogn, Olr1, Oplah, Optn, Orai2, Osbpl3, Osgin2, Osm, P2ry2, Pabpc4, Parp14, Pde4b, Pdgfrb, Peli1, Phldb2, Pik3r5, Pilra,
Pilrb1, Pim1, Pim3, Plac8, Plaur, Plek, Plpp3, Plscr1, Pmaip1, Ppp1r15a, Prdm1, Prmt1, Procr, Prr5l, Ptger4, Ptgir, Ptgs2, Ifi213, Ifi209, Rab20, Rabgef1, Ralgds, Rapgef2, Rasgef1b, Rbm7,
Rel, Rela, Relb, Rffl, Rilpl2, Ripk2, Rnd1, Rnf145, Rnf19a, Rnf19b, Rrad, Rsad2, Rtp4, S100a11, Saa3, Sdc1, Sdc4, Sde2, Sema4c, Serpinb1b, Serpinb2, Serpine1, Sgk1, Sh2b2, Skil,
Slamf7, Slamf8, Slc25a33, Slc2a6, Slc39a4, Slc7a11, Slc7a5, Slc8b1, Slfn2, Slfn8, Slpi, Smad6, Snord89, Snx18, Snx20, Socs3, Sod2, Sowahc, Spag9, Spata13, Spic, Spint2, Sqstm1, Src, Srgn,
Stx11, Supt4a, Tagap1, Tent5c, Tfec, Tgif1, Tgm2, Thbs1, Thbs2, Tiparp, Tlr2, Tma16, Tmem88, Tnf, Tnfaip2, Tnfaip3, Tnfsf9, Tnip1, Traf1, Traf2, Trim13, Trim30d, Tslp, U2af1, Uchl1,
Vcam1, Vegfa, Wfdc18, Zc3h12a, Zc3h12c, Zc3h18, Zbtb35, Zfp263, Zfp275, Zfp36, Zfp438, Zfp667, Zfp719

Down-regulated or lower (212):
Ncbp3, 1700003E16Rik, 1700066M21Rik, 2010004M13Rik, Riox1, 2610202C22Rik, 2610319H10Rik, 2700049A03Rik, 2810021J22Rik, 2900042A17Rik, 3110005L24Rik, 3110047M12Rik, 4632404H12Rik, 4732423E21Rik, Tedc1, 4930529C04Rik, Bkgd, 6030439D06Rik, Pura, 7030407E18Rik, 8030494B02RIK, 8430436C05RIK, 9030425P06Rik, Zfp696, 9230108I15Rik,
9330151L19Rik, 9930012K11Rik, A130014A01Rik, A130064L14RIK, A430108G06Rik, A630052C17Rik, Vezt, A930013F10Rik, AA386476, Acadm, Agfg2, AI429214, AI467606, AI503316, AI646383, AI987944, Akr1b10, Alg6, Angptl4, Ankrd49, Arrdc3, Atp23, AW046287, AY512938, B130040O20Rik,
Bag2, BB163080, BB212172, Bbs12, Bora, Btla, C030034I22Rik, C130015C19, C77648, Ccdc117, Ccdc71, Ccp110, Pierce2, Cd300lb, Cd34, Clhc1, Cmtm7, Cry2, D10Ertd709e, D130051D11Rik, D130084N16Rik, D19Ertd409e, D230040J21Rik, D230044B12Rik, D930050J11,
Dennd2c, Dusp6, Edem3, Eif4a2, Emd, Exosc7, Fra10ac1, Frat2, Gcdh, Gcfc2, Gm13238, Gm19451, Gm19816, GM20120, Zfp994, GM5085, Gm5817, Gm94, Gm9958, Gpr34, H2bc21, Haspin, Haus3, H3c14, Hmga2-ps1,
Hoxa1, Hyal1, Id1, Ifrd2, Ift20, Ift70b, Igip, Ino80c, Kbtbd7, Kcnq1ot1, Kctd12b, Kctd18, Ipp, Kti12, Lcmt2, Lipt2, Lnx2, LOC100047957, LOC100505067, LOC100505161, LOC548102, LOC553090, LOC640746, Lpar6, Lrp1,
Lsm14b, Mctp1, Mrm1, Mrpl50, Mterf1a, Mtrf1l, Mtx3, Mx1, Nanp, Nat2, Ndufaf1, Neat1, Neil3, Neurl3, Ngp, Npm3-ps1, Ear2, P2ry12, Pabir2, Parp11, Plekhf1, Pold4, Ppp1r3d, Prr3, Prx,
Qpct, Rad51, Rbak, Rcn2, Sec61a2, Ska3, Slc12a9, Slc37a4, Socs6, Stk16, Tal1, Thbd, Thumpd1, Tmed9, Tmem260, Trim32, Trim41, Trim68, Tsen15, Tspan13, Ift70a1, Txnip, Ubl5, Wdr53, Zbtb42,
Zc3h8, Zc3hav1l, Zfp101, Zfp11, Zfp157, Zfp229, Zfp27, Zfp280b, Zfp322a, Zfp39, Zfp408, Zfp472, Zfp53, Zfp61, Zfp623, Zfp748, Zfp760, Zfp764, Zfp775, Zfp790, Zfp84, Zfp85, Zfp87, Zfp874b, Zfp939,
Zfp946, Zfp949, Zfp955a, Zfp955b, Zfp956, Zfp958, Zfp963, Zmym6, Zfp647, Zfp74, Zscan22, Zswim1
